Organism: Homo sapiens
Source: Harmonizome dataset LINCS L1000 CMAP Signatures of Differentially Expressed Genes for Small Molecules
Set type: small molecule perturbation
Association: gene-small molecule associations by differential expression of gene following small molecule perturbation
Measurement: gene expression by L1000 assay

Increased expression (124):
- SLC38A2 (solute carrier family 38 member 2)
- PSMB4 (proteasome 20S subunit beta 4)
- PSMD12 (proteasome 26S subunit, non-ATPase 12)
- PSMC2 (proteasome 26S subunit, ATPase 2)
- TEX10 (testis expressed 10)
- GAREM1 (GRB2 associated regulator of MAPK1 subtype 1)
- GOLT1B (golgi transport 1B)
- SLC26A3 (solute carrier family 26 member 3)
- MAP1LC3B (microtubule associated protein 1 light chain 3 beta)
- RAE1 (ribonucleic acid export 1)
- TNC (tenascin C)
- GABPB1 (GA binding protein transcription factor subunit beta 1)
- KLHL21 (kelch like family member 21)
- TAB2 (TGF-beta activated kinase 1 (MAP3K7) binding protein 2)
- NUP98 (nucleoporin 98 and 96 precursor)
- TXNL1 (thioredoxin like 1)
- PNP (purine nucleoside phosphorylase)
- CA2 (carbonic anhydrase 2)
- WIF1 (Wnt inhibitory factor 1)
- GULP1 (GULP PTB domain containing engulfment adaptor 1)
- MACO1 (macoilin 1)
- 1060P11.3
- PPP1R15A (protein phosphatase 1 regulatory subunit 15A)
- RALA (RAS like proto-oncogene A)
- SMIM7 (small integral membrane protein 7)
- P4HA2 (prolyl 4-hydroxylase subunit alpha 2)
- EZR (ezrin)
- DDX52 (DExD-box helicase 52)
- USP14 (ubiquitin specific peptidase 14)
- SPAG9 (sperm associated antigen 9)
- RB1CC1 (RB1 inducible coiled-coil 1)
- DNAJC6 (DnaJ heat shock protein family (Hsp40) member C6)
- S100P (S100 calcium binding protein P)
- PAFAH1B1 (platelet activating factor acetylhydrolase 1b regulatory subunit 1)
- HSPA6 (heat shock protein family A (Hsp70) member 6)
- MLLT11 (MLLT11 transcription factor 7 cofactor)
- RPS11 (ribosomal protein S11)
- NEDD4L (NEDD4 like E3 ubiquitin protein ligase)
- BAG3 (BAG cochaperone 3)
- GPRC5C (G protein-coupled receptor class C group 5 member C)
- GCH1 (GTP cyclohydrolase 1)
- HSPA9 (heat shock protein family A (Hsp70) member 9)
- HSPA4 (heat shock protein family A (Hsp70) member 4)
- HSPB8 (heat shock protein family B (small) member 8)
- MKRN1 (makorin ring finger protein 1)
- TUFT1 (tuftelin 1)
- RMC1 (regulator of MON1-CCZ1)
- HERPUD1 (homocysteine inducible ER protein with ubiquitin like domain 1)
- MAPKAPK5 (MAPK activated protein kinase 5)
- TXNL4B (thioredoxin like 4B)
- HMOX1 (heme oxygenase 1)
- TCP1 (t-complex 1)
- SCGB2A2 (secretoglobin family 2A member 2)
- DDIT3 (DNA damage inducible transcript 3)
- PDGFA (platelet derived growth factor subunit A)
- IFRD1 (interferon related developmental regulator 1)
- SOWAHC (sosondowah ankyrin repeat domain family member C)
- MAN2A1 (mannosidase alpha class 2A member 1)
- MRPL49 (mitochondrial ribosomal protein L49)
- BMP7 (bone morphogenetic protein 7)
- SIK3 (SIK family kinase 3)
- CAB39 (calcium binding protein 39)
- TP53BP2 (tumor protein p53 binding protein 2)
- TMEM41B (transmembrane protein 41B)
- IL1R2 (interleukin 1 receptor type 2)
- CRABP1 (cellular retinoic acid binding protein 1)
- HSPA5 (heat shock protein family A (Hsp70) member 5)
- UFD1 (ubiquitin recognition factor in ER associated degradation 1)
- GADD45A (growth arrest and DNA damage inducible alpha)
- USP47 (ubiquitin specific peptidase 47)
- DNAJB9 (DnaJ heat shock protein family (Hsp40) member B9)
- RRAGD (Ras related GTP binding D)
- IER5 (immediate early response 5)
- ATF3 (activating transcription factor 3)
- ZNF473 (zinc finger protein 473)
- SEC24A (SEC24 homolog A, COPII component)
- MMP1 (matrix metallopeptidase 1)
- RSRC2 (arginine and serine rich coiled-coil 2)
- PSMD14 (proteasome 26S subunit, non-ATPase 14)
- CALCA (calcitonin related polypeptide alpha)
- LAMB3 (laminin subunit beta 3)
- CNOT4 (CCR4-NOT transcription complex subunit 4)
- CYB5R1 (cytochrome b5 reductase 1)
- BRAP (BRCA1 associated protein)
- DNAJA1 (DnaJ heat shock protein family (Hsp40) member A1)
- ADAM17 (ADAM metallopeptidase domain 17)
- NPC1 (NPC intracellular cholesterol transporter 1)
- SAT1 (spermidine/spermine N1-acetyltransferase 1)
- HCCS (holocytochrome c synthase)
- RGS2 (regulator of G protein signaling 2)
- GLA (galactosidase alpha)
- HSP90AB1 (heat shock protein 90 alpha family class B member 1)
- LHFPL2 (LHFPL tetraspan subfamily member 2)
- TUBB2A (tubulin beta 2A class IIa)
- IGHM (immunoglobulin heavy constant mu)
- DHRS7 (dehydrogenase/reductase 7)
- HSPA2 (heat shock protein family A (Hsp70) member 2)
- ATP6V1C1 (ATPase H+ transporting V1 subunit C1)
- STX3 (syntaxin 3)
- SLC3A2 (solute carrier family 3 member 2)
- UBXN7 (UBX domain protein 7)
- HSPD1 (heat shock protein family D (Hsp60) member 1)
- NEU1 (neuraminidase 1)
- HSPA8 (heat shock protein family A (Hsp70) member 8)
- TBP (TATA-box binding protein)
- DHRS2 (dehydrogenase/reductase 2)
- TRIM36 (tripartite motif containing 36)
- TP63 (tumor protein p63)
- HSPH1 (heat shock protein family H (Hsp110) member 1)
- SLC7A11 (solute carrier family 7 member 11)
- AQP3 (aquaporin 3 (Gill blood group))
- SERINC5 (serine incorporator 5)
- MMP10 (matrix metallopeptidase 10)
- CLU (clusterin)
- DNAJB1 (DnaJ heat shock protein family (Hsp40) member B1)
- TERF2IP (TERF2 interacting protein)
- CTR9 (CTR9 component of Paf1/RNA polymerase II complex)
- COL2A1 (collagen type II alpha 1 chain)
- SQSTM1 (sequestosome 1)
- PSMA1 (proteasome 20S subunit alpha 1)
- FAF2 (Fas associated factor family member 2)
- ACBD3 (acyl-CoA binding domain containing 3)
- ZBTB11 (zinc finger and BTB domain containing 11)
- BTG3 (BTG anti-proliferation factor 3)

Decreased expression (221):
ACACB, ACO1, ACTA2, ACTN1, ADD3, ADH1B, ADIPOQ, AGPAT2, AGRN, AGTR1, AK4, AKR7A2, AKT1, ALDH3B1, ALDOC, ALOX5, ANXA4, APMAP, APOLD1, ASPH, BIRC5, BNIP3, C3, CA9, CALB2,
CALD1, CAV1, CAV2, CAVIN1, CCDC85B, CCN1, CCNA2, CCNB2, CCND1, CD24, CD36, CDC20, CDK1, CDKN2A, CDKN2C, CEBPA, CEBPD, CENPF, CEP55, CFD, CHMP4A, CIDEA, CKB, COA3, COL1A2,
COL6A3, CRIP1, CTBP1, CXCL12, CYB5A, CYBA, DBI, DCN, DDAH1, DDIT4, DDX3Y, DEPP1, DLC1, DNPH1, DPYD, DPYSL3, DUSP4, EBP, ECI1, ECM2, EFEMP1, EHBP1, EHD2, EIF1AY, ELOVL6,
ENO1, EPB41L4B, ERLIN1, ESR1, FAM13A, FASN, FBN1, FGFR3, FHL1, FLRT2, FPGS, FST, FSTL1, G0S2, GAS1, GATD3, GHR, GJA1, GNG11, GPD1, GPI, GPX1, GYG2, HADH, HEG1,
HILPDA, HSDL2, HSPG2, ICAM1, ID1, IFITM1, IFITM2, IGF1, IGFBP3, IGFBP5, IGFBP6, IGFBP7, INSIG1, ITGA7, ITGB1BP1, ITGB5, LAMB1, LAMC1, LEP, LEPR, LGALS1, LGALS3BP, LHFPL6, LOXL1, LOXL2,
LPL, LRIG1, LUM, LY6E, MARCKSL1, MEST, MMD, MME, MSLN, MTARC1, MTHFD1, MUC16, MXRA7, MYBL1, MYOF, NDUFAF3, NDUFB1, NEK2, NFIB, NMU, NNMT, NPY1R, NQO1, NR2F1, NREP,
NT5E, PBLD, PCK1, PCOLCE2, PDGFC, PECR, PFKFB3, PFKL, PGM1, PGRMC2, PLAAT3, PLIN1, PLXNB2, PLXND1, POLR2I, POLR2L, PON2, PPP1R1A, PPP1R3C, PRKAR2B, PRSS23, PSMB9, PTGDS, PTTG1, PTX3,
PXDN, PXMP2, PYCARD, PYGL, RARRES1, RARRES2, RBP4, RRM2, S100A4, SCARB1, SCD, SEPTIN11, SERPINB6, SERPINE1, SERPINE2, SFRP1, SLC16A3, SLC2A6, SLC38A10, SLC4A4, SPARC, STS, SUCLG2, SULF1, TCEAL4,
TFPI2, THBS1, THY1, TIMP4, TKT, TM4SF1, TMEM14B, TMEM47, TNS3, TOP2A, TP53I3, TPM1, TPM2, TSKU, TSPAN4, TSPO, TST, TUBB6, UBE2C, VCAN, VEGFA

Gene list: BRD-A20697603_T8902_ASC_24.0_h_10.0_um
